Organism: Homo sapiens
Source: Enrichr library LINCS L1000 Chem Pert
Set type: genes differentially expressed after treatment with a drug or compound
Resource: https://clue.io/

Up-regulated or higher (87):
AAK1, ABCE1, ABHD2, ACO2, ADCY9, AK2, ALDOC, ALPG, APOBR, APOC4, AQP8, ARID3B, ASGR2, ASH1L, ASIC2, ASMT, ATG3, ATP2A3, ATP2B2, BRCA2, BSPRY, BTBD7, CACNB1, CASP10, CBFA2T2,
CD163, CD3G, CD4, CD80, CDC14A, CHCHD7, CHD5, CLN5, CRISP1, CSNK2A1, DHRS9, DICER1, DNAI2, DNAJC6, DNTTIP2, EIF4B, F3, FERMT2, FPGS, FUBP1, GAR1, GDPD5, GGCX, HCG4B, HNF4A,
HROB, IGHM, ITGA8, KCNK10, KIF15, KNG1, LSM14A, MAP3K7, MAPKBP1, MAPRE3, MARS1, MELK, MOCS2, MTERF4, NAXD, NPRL3, NR4A1, NREP, NUDT7, PDE3B, PLCB3, PPIL2, PTGDR, PUS7L, RAB27A,
RAE1, RPN1, SOS2, STIMATE, TMEM161A, ZNF586, ZNF787, ZNF79, ZNHIT2, ZNHIT3, ZNHIT6, ZPBP

Down-regulated or lower (114):
CNPPD1, BAG4, IER3IP1, ANO10, DKC1, LDHC, ANKRA2, FOLH1, HNRNPH3, APOE, TALDO1, DLEC1, RGS9, EIF4EBP1, COLGALT2, CD69, CHRNA4, MAGI1, ASB4, GUF1, BTD, ARHGAP15, MTCL1, ACSBG1, ARHGAP33,
FAM149B1, CEBPD, KIF18B, GM2A, KAZN, CARMIL1, ACRV1, ADAR, GUCY1B1, ATP6V1D, ALOX5AP, DHX29, TRAM2, ABHD5, GINS3, CTAGE1, BAZ2A, PPWD1, GUCY1B2, DDX31, GUCY1A2, AKAP17A, DOCK6, CPA2, ABCC3,
EPB41L2, GGA2, KLC2, ASS1, SYTL2, HFE, EPHB2, RGS10, HBB, WASHC4, CALY, TANK, PCMT1, BNC2, UBE3C, BBS4, ADSS2, C7, EPS8L2, NUBP2, H2AC4, DNAH6, ARHGAP28, EIF5A, ADCK2,
CDC42EP3, BAX, CTRB2, ATXN10, TANC2, IL21R, TJP1, ATF1, ZNF862, IL16, GAPVD1, ASTN1, ATXN2L, NQO1, RUVBL1, PTPRC, HEBP1, GAS2L1, HS3ST3A1, NRF1, NPR2, CYP51A1, CHN2, CLDN7, GABRG2,
ASAH1, ARHGAP32, KIAA0753, CNOT4, CEP72, NRAS, CDK19, GPX7, ADGRE3, LGR5, CEP85, ALDH6A1, EXOG, NR1H2

Set: CPD002 PC3 24H-geldanamycin-10.0
